Organism: Mus musculus (genes given as human orthologs)
Source: ChEA3 benchmark signatures
Content: genes that go down after a single transcription factor is knocked out, knocked down or overexpressed (GEO study)

Genes (171):
ACCSL, ACKR3, ACSL3, ACSL4, AGTR2, AKIRIN1, ARFIP1, ARGLU1, ARL5B, BARD1, BBS10, BCDIN3D, BIVM, BMI1, BRWD3, CAST, CBFB, CCN3, CCNB1IP1, CCNE2, CCNJ, CCNL1, CCP110, CDK8, CENPC,
CENPI, CHORDC1, COL5A2, CRNKL1, CTNNAL1, CTSK, CYP39A1, DCUN1D4, DDX43, DEPDC7, DNAAF4, DOC2A, DPY19L4, DR1, DTWD2, DUSP6, EFCAB7, ELP4, EREG, ESYT2, F3, FAM217B, FBXO25, FBXO45, FLRT2,
FUBP3, GASK1B, GEM, GMDS, GNA14, GPSM2, GREM2, HARS2, IFIT2, IL33R, IRF6, ITFG1, ITPR1, ITPRIPL2, KBTBD7, KBTBD8, KCTD12, KDM1B, KPNA3, KYAT3, LCLAT1, MAEL, MAN2A1, MCF2, MCTP2,
MIER3, MIOS, MKX, MME, MMP13, MMP3, MPHOSPH8, MTMR6, MYB, NAP1L2, NDC1, NEDD1, NGLY1, NUP58, OGA, ORC2, ORC4, OSBPL11, OTUD4, PCMTD2, PDGFC, PHLDB2, PHTF2, PI4K2B, PLCE1,
PM20D2, POSTN, PPIL4, PROCR, PROS1, PRP4K, PSMA8, PTGR3, PTP4A1, PWWP3B, RAB30, RARS2, RHOQ, RNF217, RSBN1, RSPH4A, RUNDC3B, SEC23IP, SEC24D, SEPTIN10, SERPINB2, SERTAD4, SHROOM4, SKIL, SLC25A14,
SLC25A40, SLC30A9, SLC35A1, SLC36A4, SLC39A10, SMARCA1, SMIM13, SNIP1, SOCS5, SP3, SPAST, SPATA7, SPTA1, STAG2, STX12, SUMF1, SYAP1, TASOR, TBC1D19, TEK, TENT2, TFPI2, THAP12, THBS2, TIGD2,
TMEM45A, TMX1, TRMT10A, TRMT61B, TTPA, UBE2Q2, UFL1, UGDH, UGP2, USP9X, VEGFC, VGLL3, WDHD1, WDR7, WIPF1, XPO1, YTHDF3, ZBED5, ZBTB41, ZMYM2, ZMYM6

Experiment: SNAI1 KO MOUSE GSE53107 CREEDSID GENE 1448 DOWN
